CFAP97
Homo sapiens, Harmonizome dataset CM4AI KOLF21J CRISPRi Gene Perturbation Atlas

cilia and flagella associated protein 97 (NCBI Entrez Gene Database, 57587)

Set type: gene perturbation
Association: gene-gene perturbation associations by differential expression of gene A following perturbation of gene B
Measurement: gene expression by RNA-seq

Increased expression (209):
NR1H4 POTEJ KLF2 IL21R TMEM202 DEFB134 TRIM15 P2RX3 ANKRD33 HUS1B GMCL2 TRAT1 TMEM132D PCDHB10 TAS2R19 SPMIP3 CYP2E1 GPR52 CTRC CDH5 KLF17 TNFRSF13B CHRD LILRA6 TMEM212
SIX2 SBK3 OR5B12 OR52A5 ESX1 SIGLEC9 CATSPERH NEU4 PTGFR OR2AJ1 NPIPA7 ATOH1 GJB1 OR10A6 OR51A7 SPINK6 PCDHB8 OR1A1 ZNF662 NDST4 GRXCR2 CLEC19A PTGS2 LIPJ ZNF705B
ARMCX5-GPRASP2 OR52E5 IFIT1B IQCF3 TMPRSS3 SLC2A2 SPI1 TRPC7 MYH6 ST6GALNAC1 ANKRD40CL ACOD1 CFAP210 JAML SMIM35 H4C15 ZNF705D CLEC6A VIT ST6GALNAC2 IL31RA DMBX1 NHLRC4 MIA CFAP45
RASAL3 CDSN S100B NR0B1 VCX3A OPN5 SAMD15 STARD6 PNPLA1 SDR16C5 LITAFD GAL3ST2 POTEM THEM5 PTGIR TMPRSS12 TEX35 PATE4 PF4V1 AMER2 DSC1 PLA2G1B GCSAML TEX12 RESP18
PCDHGB5 FGB TAAR2 AGAP2 PLA2G12B HP KRT16 NT5C1A GPR62 POU3F3 FSHR CEACAM20 ASCL2 PSG3 PSG7 IL40 SERPINB4 LAMB4 NPY2R FAM9C TOPAZ1 WNT7B ABCA4 TRIM55 MMEL1
CDHR5 EMX2 ICAM2 GPD1 PASD1 ZC3H11B G6PC2 CPA2 OR5P3 OR56A3 KRTAP5-5 HSPB2 MPPED1 LRRC73 NUBPL ODR4 DBR1 FBXW11 SPATA21 LINGO1 IL18 CTCFL B3GNT7 HINT1 SP4
CD101 ZNF507 WASL HYOU1 CARM1 SLC30A8 WDR90 SH3RF3 RRAGD SMIM41 MAP3K21 MPPE1 SLC22A14 ZPLD1 FAM153A LMOD3 IMMT CLCN5 PCNX3 PRKRA ZRANB1 CRYBB1 OBSCN PIR STRIT1
CALCB FBXO16 PRR15 TBC1D30 CHD9NB KLF12 RHOT2 C5orf34 PSMB7 NUDT19 BTN2A1 SELENOS S100A4 DPPA4 SCN1A CIAPIN1 PPP4R3B GLB1L NUCLEOLIN KCNIP3 FLOT2 MDFI RAB23 AGAP3 PALM3
PIK3CB ANO2 ID2 PODXL OSTF1 FANK1 CCDC186 AKAP1 CNOT6L

Decreased expression (114):
- ZCCHC18 (zinc finger CCHC-type containing 18)
- ROM1 (retinal outer segment membrane protein 1)
- KCNH1 (potassium voltage-gated channel subfamily H member 1)
- TRPA1 (transient receptor potential cation channel subfamily A member 1)
- TDRD1 (tudor domain containing 1)
- CREG2 (cellular repressor of E1A stimulated genes 2)
- TMEM150B (transmembrane protein 150B)
- CCNB3 (cyclin B3)
- DGCR6 (DiGeorge syndrome critical region gene 6)
- CD177 (CD177 molecule)
- B3GALT2 (beta-1,3-galactosyltransferase 2)
- FZD1 (frizzled class receptor 1)
- SUN3 (Sad1 and UNC84 domain containing 3)
- SULT2B1 (sulfotransferase family 2B member 1)
- NUTM2A (NUT family member 2A)
- TMEM120B (transmembrane protein 120B)
- EPX (eosinophil peroxidase)
- SLC6A3 (solute carrier family 6 member 3)
- ZNF492 (zinc finger protein 492)
- HCRTR1 (hypocretin receptor 1)
- GLUD2 (glutamate dehydrogenase 2)
- C11orf87 (chromosome 11 open reading frame 87)
- TRPV6 (transient receptor potential cation channel subfamily V member 6)
- LRRC63 (leucine rich repeat containing 63)
- NRN1 (neuritin 1)
- DES (desmin)
- NDRG1 (N-myc downstream regulated 1)
- FYB2 (FYN binding protein 2)
- MINDY4B (MINDY family member 4B)
- DNAI7 (dynein axonemal intermediate chain 7)
- GABRA4 (gamma-aminobutyric acid type A receptor subunit alpha4)
- SLC2A7 (solute carrier family 2 member 7)
- KLK11 (kallikrein related peptidase 11)
- ANKRD55 (ankyrin repeat domain 55)
- OCM (oncomodulin)
- CLDN34 (claudin 34)
- SPMIP11 (sperm microtubule inner protein 11)
- LOX (lysyl oxidase)
- COL9A2 (collagen type IX alpha 2 chain)
- HTT (huntingtin)
- NDUFB11 (NADH:ubiquinone oxidoreductase subunit B11)
- CFAP97 (cilia and flagella associated protein 97)
- AIM2 (absent in melanoma 2)
- ODAD1 (outer dynein arm docking complex subunit 1)
- CYB5R5 (cytochrome b5 reductase 5 (putative))
- DAB1 (DAB adaptor protein 1)
- GPR87 (G protein-coupled receptor 87)
- FGD3 (FYVE, RhoGEF and PH domain containing 3)
- KRIT1 (KRIT1 ankyrin repeat containing)
- PTP4A3 (protein tyrosine phosphatase 4A3)
- RNASEL (ribonuclease L)
- RBM11 (RNA binding motif protein 11)
- SPPL3 (signal peptide peptidase like 3)
- HIBADH (3-hydroxyisobutyrate dehydrogenase)
- TMEM187 (transmembrane protein 187)
- ATP1A2 (ATPase Na+/K+ transporting subunit alpha 2)
- CIB2 (calcium and integrin binding family member 2)
- METTL2A (methyltransferase 2A, tRNA N3-cytidine)
- DPF2 (double PHD fingers 2)
- DNM3 (dynamin 3)
- PCNX2 (pecanex 2)
- ANGPTL1 (angiopoietin like 1)
- ZNF189 (zinc finger protein 189)
- ASF1B (anti-silencing function 1B histone chaperone)
- SEMA4D (semaphorin 4D)
- CRACDL (CRACD like)
- ATG4A (autophagy related 4A cysteine peptidase)
- PROKR1 (prokineticin receptor 1)
- NOP58 (NOP58 ribonucleoprotein)
- NAGS (N-acetylglutamate synthase)
- RUSC1 (RUN and SH3 domain containing 1)
- MRPS12 (mitochondrial ribosomal protein S12)
- VPS37C (VPS37C subunit of ESCRT-I)
- SCN2A (sodium voltage-gated channel alpha subunit 2)
- PCDHA1 (protocadherin alpha 1)
- RGPD5 (RANBP2 like and GRIP domain containing 5)
- REM2 (RRAD and GEM like GTPase 2)
- CD52 (CD52 molecule)
- TNFRSF1B (TNF receptor superfamily member 1B)
- VCX (variable charge X-linked)
- ITGAM (integrin subunit alpha M)
- MYT1L (myelin transcription factor 1 like)
- HIP1R (huntingtin interacting protein 1 related)
- FGFR3 (fibroblast growth factor receptor 3)
- MRPL35 (mitochondrial ribosomal protein L35)
- CHMP7 (charged multivesicular body protein 7)
- CORO2B (coronin 2B)
- ARSL (arylsulfatase L)
- RGPD1 (RANBP2 like and GRIP domain containing 1)
- FAR2 (fatty acyl-CoA reductase 2)
- RASL10A (RAS like family 10 member A)
- GGCX (gamma-glutamyl carboxylase)
- CD44 (CD44 molecule (IN blood group))
- MRS2 (magnesium transporter MRS2)
- GSDME (gasdermin E)
- GPRASP2 (G protein-coupled receptor associated sorting protein 2)
- SMPD4 (sphingomyelin phosphodiesterase 4)
- NAMPT (nicotinamide phosphoribosyltransferase)
- ZDHHC24 (zDHHC palmitoyltransferase 24)
- ISM1 (isthmin 1)
- CASP7 (caspase 7)
- IL4R (interleukin 4 receptor)
- ACOX1 (acyl-CoA oxidase 1)
- SMIM3 (small integral membrane protein 3)
- NCOA7 (nuclear receptor coactivator 7)
- CRYGD (crystallin gamma D)
- CBFA2T3 (CBFA2/RUNX1 partner transcriptional co-repressor 3)
- IFFO2 (intermediate filament family orphan 2)
- RPN1 (ribophorin I)
- ZNF605 (zinc finger protein 605)
- SYNPO2 (synaptopodin 2)
- CRYBG2 (crystallin beta-gamma domain containing 2)
- GLUL (glutamate-ammonia ligase)
- PIGK (phosphatidylinositol glycan anchor biosynthesis class K)
